LJP006 A549 24H-saracatinib-10
Homo sapiens, Enrichr library LINCS L1000 Chem Pert

Set type: genes differentially expressed after treatment with a drug or compound
Resource: https://clue.io/

Up-regulated or higher (80):
ACAT2, AK4, ALDOC, ANK3, AREG, ASAH1, ASS1, CAT, CBR3, CD9, CDH1, CDH3, CERS6, CITED2, CLEC11A, CPA3, CXCL12, CYP51A1, DBI, DCXR, DIAPH2, DIO1, EBP, ELOVL6, F13A1,
FABP1, FAM162A, FASN, FDFT1, FGFR2, FOS, FZD5, GPM6B, GPNMB, GSTA1, HMGCR, HMGCS1, HPGD, IDI1, IFI6, IFITM1, INSIG1, ISG15, ITM2C, KLF4, L1TD1, LDLR, LEFTY1, LSS, MAOA,
MID1IP1, MSMO1, MYB, OLFM4, ORAI3, PQBP1, PROM1, QPRT, RAP1GAP, SC5D, SCD, SCNN1A, SCPEP1, SLC25A1, SLC2A6, SNX2, SPP1, SQLE, SREBF1, SREBF2, STC2, TIPARP, TMT1A, TPSAB1, TPSB2,
TSKU, UGDH, VAT1, VDAC1, ZFP36L2

Down-regulated or lower (54):
- GRK5 (G protein-coupled receptor kinase 5)
- TAGLN (transgelin)
- CCN2 (cellular communication network factor 2)
- MARCKS (myristoylated alanine rich protein kinase C substrate)
- ID1 (inhibitor of DNA binding 1)
- PEG10 (paternally expressed 10)
- SNAP25 (synaptosome associated protein 25)
- SPRED2 (sprouty related EVH1 domain containing 2)
- CEMIP (cell migration inducing hyaluronidase 1)
- TGM2 (transglutaminase 2)
- CDH2 (cadherin 2)
- CKLF (chemokine like factor)
- AZGP1 (alpha-2-glycoprotein 1, zinc-binding)
- COL4A2 (collagen type IV alpha 2 chain)
- MMP10 (matrix metallopeptidase 10)
- BGN (biglycan)
- LMCD1 (LIM and cysteine rich domains 1)
- PRKD3 (protein kinase D3)
- TNFRSF21 (TNF receptor superfamily member 21)
- ID2 (inhibitor of DNA binding 2)
- TPM1 (tropomyosin 1)
- COL4A1 (collagen type IV alpha 1 chain)
- GRIA2 (glutamate ionotropic receptor AMPA type subunit 2)
- CCND1 (cyclin D1)
- DHRS2 (dehydrogenase/reductase 2)
- MGP (matrix Gla protein)
- CXCL8 (C-X-C motif chemokine ligand 8)
- RGS2 (regulator of G protein signaling 2)
- CHGB (chromogranin B)
- DKK1 (dickkopf Wnt signaling pathway inhibitor 1)
- CXCL5 (C-X-C motif chemokine ligand 5)
- COL1A2 (collagen type I alpha 2 chain)
- EPHB2 (EPH receptor B2)
- SERPINE1 (serpin family E member 1)
- TM4SF1 (transmembrane 4 L six family member 1)
- SOX9 (SRY-box transcription factor 9)
- PCNA (proliferating cell nuclear antigen)
- PDE4B (phosphodiesterase 4B)
- KRT7 (keratin 7)
- PCSK1 (proprotein convertase subtilisin/kexin type 1)
- PLAUR (plasminogen activator, urokinase receptor)
- FHL2 (four and a half LIM domains 2)
- CXCR4 (C-X-C motif chemokine receptor 4)
- ADGRG1 (adhesion G protein-coupled receptor G1)
- SNRPB (small nuclear ribonucleoprotein polypeptides B and B1)
- TNC (tenascin C)
- PDLIM3 (PDZ and LIM domain 3)
- PFKFB3 (6-phosphofructo-2-kinase/fructose-2,6-biphosphatase 3)
- AQP3 (aquaporin 3 (Gill blood group))
- TGFBI (transforming growth factor beta induced)
- TFPI2 (tissue factor pathway inhibitor 2)
- SRGN (serglycin)
- COL6A3 (collagen type VI alpha 3 chain)
- COL3A1 (collagen type III alpha 1 chain)
